Rifaximin_SW 1088
Homo sapiens, Harmonizome dataset Tahoe Therapeutics Tahoe 100M Perturbation Atlas

Rifaximin perturbation in SW 1088 cell line (Tahoe Therapeutics)

Set type: drug perturbation
Association: gene-drug perturbation associations by differential expression of gene following drug perturbation
Measurement: gene expression by RNA-seq

Increased expression (100):
EGFR TEAD1 MYH9 PRELID2 NAMPT KCNMA1 NAV2 AP2B1 ARRDC3 NKD1 CXCL8 FNDC3B HMGA2 AP3B1 ZBTB20 ITCH MYO10 JARID2 UBXN4 ATP13A3 TNIP1 SND1 NRXN3 MAP4K4 RALGAPA2
LNPEP EXT1 HNRNPA2B1 RASA3 COL5A1 HYOU1 ZNF395 SMYD3 NCOA1 CEMIP TTC3 JMJD1C COPA SETD5 SPRED1 NFE2L1 ARF4 GRIK5 RPL26 SNX13 NCOR2 OSMR SPIRE1 NGLY1 N4BP2L2
CYLD BBX NBAS DCBLD2 RAB3GAP2 ZNF451 ACSL4 USO1 MEST ROBO2 ITGA2 GRB10 ST3GAL3 CDH13 ACIN1 BTBD9 HOOK3 ZMYM2 EFNA5 GOLGB1 CHCHD3 ZEB1 SRPK2 KDM6A HNRNPA3
DYNC1I2 ACBD3 LUC7L3 PPFIBP1 KLF7 JAK1 KDM3B CBR4 HSP90AB1 TRA2B FBXW8 ANTXR2 SETX CACUL1 ZNF160 SDK1 EIF2A BTAF1 GGNBP2 ETS1 PRRC2C NPTN NCOA3 DYNC1H1 MYL6

Decreased expression (100):
GAPDH, VIM, MT2A, HSPA5, FN1, TGFBI, HLA-B, HSP90B1, TMSB10, LOX, POTEF, PTMA, COL1A1, P4HA2, SPARC, SERPINE2, HLA-A, TIMP3, SEPTIN7, CD44, KMT2E, PKM, LOXL2, RHEB, LOC112694756,
UBC, HM13, HDLBP, MARCKS, ENO1, RPL28, TMEM158, TPM4, RPLP1, RAB1A, PRSS23, STC1, ABL2, ZSWIM6, ITGA5, HLA-C, SLC38A2, S100A10, DDIT4, CANX, SEPTIN2, ACTG1, NDRG1, COL1A2, ARF1,
FTL, CAP1, BHLHE40, PDE4D, F3, H3-3B, ERC2, RPS3, LMAN1, CD99, DPYD, ELL2, EIF1, SCD, RLF, ERO1A, MBD5, COL6A2, FUS, GLG1, B2M, COL6A1, WASF2, IGFBP7, CDH11,
ITGB1, RAB10, ECE1, GNAS, THY1, DDX17, BSG, SH3KBP1, RPL34, COPB1, NEDD4, CALD1, EIF2AK3, SRGN, GNB1, HERPUD1, PSD3, IGFBP3, NR3C1, S100A6, SLC39A14, SDC4, PLOD1, BRAF, CYP1B1
